GSE41203 2Vs18Wk NonObeseDiab Mm Chip Islets
Homo sapiens, Enrichr library Diabetes Perturbations GEO 2022

Study: GSE41203
Set type: genes differentially expressed in disease samples or models against controls
Resource: https://appyters.maayanlab.cloud/#/Gene_Expression_T2D_Signatures

Down-regulated or lower (157):
SH2D1A, PLA2G1B, MPEG1, CXCL10, IFIT1, LSP1, STAT1, GAL, ARHGDIB, CD3G, CASP1, GZMA, VCAM1, GPR171, CORO1A, CD274, DOCK2, CD74, IKZF3, DENND4A, LCAT, STAP1, LY86, IL10RA, WNT4,
PNLIP, MS4A7, CTSS, AIF1, P2RY10, GIMAP7, C3AR1, PIGR, PARP14, ARHGAP15, CD69, TAC1, IL18R1, CD180, PSMB8, CST7, GBP4, LCP1, GBP2, ARHGEF6, CASP4, VIP, SP100, IKZF1, GBP5,
CLEC12A, KMO, FABP7, PRLR, NOTCH4, MNDA, IL2RG, TMEM59L, SAMD9L, C1QB, UBD, NTRK2, IFIT3, CTLA4, CLEC9A, XCL1, B2M, TLR1, KYNU, PLEK, ICA1L, ZBP1, CXCL9, LST1, OAS2,
RGS1, IL1B, PLBD1, CD28, RNASE6, PTGS2, CCR5, JCHAIN, SRGN, GNGT2, DNASE1L3, PLAC8, CXCR4, DPT, S100A4, FCER1G, HAVCR2, CD48, BANK1, CYBB, CCL5, NLRC5, GRP, LAPTM5, IFI44,
ITIH4, CD86, C4B, SLAMF6, PRKCH, CCL8, C3, PTPN22, CD52, GBP7, RTP4, GPR65, SLA, CFH, KLRC1, FXYD5, PDYN, C1QC, SERPING1, CCR2, XAF1, FABP1, DOCK10, AIM2, TYROBP,
NKG7, GBP3, PTPRC, IL18BP, KLRD1, S100G, SLAMF7, HERC6, SERPINA10, DDX60, DAPL1, S100A6, TGFBI, CD53, APOBEC1, PSMB9, ITGA4, IFITM1, MS4A1, PYHIN1, ERBB2, KLHL6, CCL19, CD2, CXCL13,
ICOS, LY9, ALOX5AP, CD3D, FABP2, NCKAP1L, CFB
